# KU-55933

Organism: Homo sapiens
Source: PTMsigDB
Category: sites that change under a drug in P100 assays

Proteins with sites that go up (72):
- ANP32A (acidic nuclear phosphoprotein 32 family member A): S17 up
- ILF3 (interleukin enhancer binding factor 3): S382 up
- CTNNB1 (catenin beta 1): S552 up
- TPPP (tubulin polymerization promoting protein): S160 up
- TNS1 (tensin 1): S764 up
- TBC1D10B (TBC1 domain family member 10B): T148 up
- GRB10 (growth factor receptor bound protein 10): S476 up
- PRP4K (pre-mRNA processing factor kinase PRP4K): Y849 up
- RPL30 (ribosomal protein L30): S10 up
- RAI1 (retinoic acid induced 1): S1338 up
- AKIRIN2 (akirin 2): S21 up
- CEP128 (centrosomal protein 128): S1008 up
- NUCLEOLIN (nucleolin multifunctional protein): S67 up
- PML (PML nuclear body scaffold): S518 up
- PXN (paxillin): S106 up
- UGDH (UDP-glucose 6-dehydrogenase): S476 up
- SLK (STE20 like kinase): S189 up
- CRTC2 (CREB regulated transcription coactivator 2): S613 up
- DCAF1 (DDB1 and CUL4 associated factor 1): S1000 up
- EDC4 (enhancer of mRNA decapping 4): T693 up
- CWC25 (CWC25 spliceosome associated protein): S218 up
- HMGN5 (high mobility group nucleosome binding domain 5): T31 up
- TCOF1 (treacle ribosome biogenesis factor 1): S906 up
- CASP4 (caspase 4): S83 up
- CDC42BPB (CDC42 binding protein kinase beta): S1690 up
- NUMA1 (nuclear mitotic apparatus protein 1): S1225 up
- EIF3F (eukaryotic translation initiation factor 3 subunit F): S258 up
- RANBP2 (RAN binding protein 2): S1509 up
- PLEC (plectin): S21 up
- PGM2L1 (phosphoglucomutase 2 like 1): S175 up
- LIMCH1 (LIM and calponin homology domains 1): S231 up
- CLIP1 (CAP-Gly domain containing linker protein 1): S348 up
- CAMKK2 (calcium/calmodulin dependent protein kinase kinase 2): S511 up
- CENPC (centromere protein C): T130 up
- ZNF318 (zinc finger protein 318): S1896 up
- PFKFB2 (6-phosphofructo-2-kinase/fructose-2,6-biphosphatase 2): S466 up
- LMNB1 (lamin B1): T20 up
- ARHGEF12 (Rho guanine nucleotide exchange factor 12): T736 up
- TNNI1 (troponin I1, slow skeletal type): S58 up
- ALS2 (alsin Rho guanine nucleotide exchange factor ALS2): S1335 up
- NHSL3 (NHS like 3): S862 up
- EBAG9 (estrogen receptor binding site associated antigen 9): S36 up
- RPLP1 (ribosomal protein lateral stalk subunit P1): S104 up
- SEPTIN7 (septin 7): T332 up; T426 up
- CNOT12 (CCR4-NOT transcription complex subunit 12): S672 up
- MYO9B (myosin IXB): S1935 up
- CASKIN2 (CASK interacting protein 2): S858 up
- MTDH (metadherin): S298 up
- DYNC1I2 (dynein cytoplasmic 1 intermediate chain 2): S81 up
- PUM1 (pumilio RNA binding family member 1): S209 up
- PTK2 (protein tyrosine kinase 2): Y576 up
- FLNA (filamin A): S1533 up; S2414 up
- PCM1 (pericentriolar material 1): S93 up
- BIN1 (bridging integrator 1): S331 up
- TRIP12 (thyroid hormone receptor interactor 12): S267 up; S312 up
- NOP56 (NOP56 ribonucleoprotein): S563 up
- HSF1 (heat shock transcription factor 1): S303 up
- ABI1 (abl interactor 1): S323 up
- DDX50 (DExD-box helicase 50): S41 up
- PBRM1 (polybromo 1): S39 up
- SCYL2 (SCY1 like pseudokinase 2): T708 up
- TBC1D4 (TBC1 domain family member 4): S318 up
- SALL2 (spalt like transcription factor 2): S684 up
- KAT7 (lysine acetyltransferase 7): T88 up
- NCOR1 (nuclear receptor corepressor 1): S2184 up
- PAICS (phosphoribosylaminoimidazole carboxylase and phosphoribosylaminoimidazolesuccinocarboxamide synthase): S27 up
- TAGLN2 (transgelin 2): S163 up
- KIF4A (kinesin family member 4A): S1001 up
- KLC2 (kinesin light chain 2): S610 up
- NOLC1 (nucleolar and coiled-body phosphoprotein 1): S538 up
- MED24 (mediator complex subunit 24): S862 up
- KTI12 (KTI12 chromatin associated homolog): S200 up

Proteins with sites that go down (31):
- BCLAF1 (BCL2 associated transcription factor 1): S496 down
- CAP1 (cyclase associated actin cytoskeleton regulatory protein 1): S308 down
- EHBP1 (EH domain binding protein 1): S787 down
- EHD2 (EH domain containing 2): S468 down
- EIF4G3 (eukaryotic translation initiation factor 4 gamma 3): S1156 down
- GAS2L1 (growth arrest specific 2 like 1): S316 down
- GLYR1 (glyoxylate reductase 1 homolog): S130 down
- HNRNPA3 (heterogeneous nuclear ribonucleoprotein A3): S358 down
- JPT2 (Jupiter microtubule associated homolog 2): S173 down
- LRRFIP1 (LRR binding FLII interacting protein 1): S120 down
- MAP2K2 (mitogen-activated protein kinase kinase 2): S226 down
- MAP4 (microtubule associated protein 4): S723 down
- NPHP4 (nephrocystin 4): S142 down
- NPM1 (nucleophosmin 1): S70 down
- OBI1 (ORC ubiquitin ligase 1): S719 down
- PPP1R35 (protein phosphatase 1 regulatory subunit 35): S52 down
- RAVER1 (ribonucleoprotein, PTB binding 1): S567 down
- RIPOR1 (RHO family interacting cell polarization regulator 1): S401 down
- RPL28 (ribosomal protein L28): S115 down
- SERBP1 (SERPINE1 mRNA binding protein 1): S330 down
- SF3B2 (splicing factor 3b subunit 2): S307 down
- SH3BP4 (SH3 domain binding protein 4): S246 down
- SMCHD1 (structural maintenance of chromosomes flexible hinge domain containing 1): S1709 down
- SMG7 (SMG7 nonsense mediated mRNA decay factor): S781 down
- SNIP1 (Smad nuclear interacting protein 1): S52 down
- SPEN (spen family transcriptional repressor): S623 down
- SRRM1 (serine and arginine repetitive matrix 1): S638 down
- TOP2B (DNA topoisomerase II beta): S1581 down
- TOR1AIP1 (torsin 1A interacting protein 1): S215 down
- TTN (titin): S33608 down
- VASP (vasodilator stimulated phosphoprotein): S239 down

Proteins with sites that go both ways (2):
- AHNAK (AHNAK nucleoprotein): T324 up; S5763 down
- MKI67 (marker of proliferation Ki-67): S1207 up; S357 down
